# PRX-08066

Organism: Homo sapiens
Source: Harmonizome dataset DeepCoverMOA Drug Mechanisms of Action
Set type: drug perturbation
Association: gene-small molecule associations by differential expression of gene following small molecule perturbation
Measurement: protein expression by mass spectrometry

High expression (100):
NR1D2, POF1B, FBRSL1, AZGP1, SLC25A39, ALAS1, FBXL20, DMD, CHTF8, IFNGR1, NIBAN1, NHSL1, ZNF805, NR4A2, GDF15, HAL, MAN2C1, TRIB3, SMARCC2, ALPK1, FGF19, HOXB9, FBXO44, IGSF8, PDCD4,
TCEANC2, NDUFS6, AAMDC, DYNC2I1, SNTB1, MFSD6, ABHD2, FHIT, CASP10, ZMYND11, TTLL5, C1orf226, SRF, DUSP4, GLRX2, SDHAF4, RNASE4, NOS1AP, GPT2, THSD4, TRPM4, SLC25A28, DIAPH2, HHEX, PCK2,
FUT1, SLC1A4, DOCK11, CSRNP1, OSBPL7, NRP1, AKAP6, SLC1A3, MACIR, DUSP6, KAT6A, TSPAN3, CLASP2, METTL6, GSTA1, GGACT, TUT1, BBS4, MSRB2, DLST, CNTNAP3, GRAMD4, CTH, MBTD1, KIF27,
UPP1, MMADHC, SLC6A8, TMOD2, PLPP6, TFDP2, COQ8A, PHYKPL, RBCK1, KCNN4, TFAP4, FAM234A, TMEM231, LPIN2, PIAS3, TP53, ADCK1, CHAC1, ISCU, PCMTD1, IGF1R, MCTP2, FZD1, ABCC2, ACTN4

Low expression (100):
NSUN3, PPTC7, STARD4, JUN, RBPJL, MT2A, NTHL1, CCDC85B, CLIC6, ZRANB1, SDHB, ODC1, NAGS, METTL17, GCAT, FAR2, ATG4D, DDX12P, STK17A, RRM2, PSRC1, HFM1, RSAD1, NES, EGR1,
HMGCS1, SP110, VDR, ZFP37, AXIN2, PEG10, WSB1, COX10, MAGEA12, HMGCR, CREB3L2, SEC14L1, GSTM4, KCTD5, SDHAF3, PRKCH, FASTKD3, ALKBH1, DDX11, MIEF2, CDKN3, CCNB1, CIAO3, ARHGAP31, UBE2S,
ANTKMT, ENC1, LAPTM4A, RNF145, ETFDH, CCDC102A, CTNNAL1, SDHC, NDUFA3, MT1X, HLA-E, UNC13D, ANLN, ACVR2A, PLK1, C15orf40, CISD1, KIF20A, SEMA7A, PPP1R13B, ZNF624, FAR1, CDC20, CKS2, HSBP1,
MSMO1, KPNA2, NDUFAF4, CCNB2, SMTN, MRPS33, FDFT1, SPATA2L, YAP1, MAST1, TOP2A, FAM110A, CCDC138, DST, CCNDBP1, TMEM248, CXXC5, CPPED1, ATP6V1F, SLC71A2, CLU, GAS2L3, BTBD10, ACAD10, FTL

Link: https://pubchem.ncbi.nlm.nih.gov/compound/11502243
